Gene list: BRD-A10715913_-666_HEPG2_6.0_h_10.0_um
Species: Homo sapiens
Database: Harmonizome dataset LINCS L1000 CMAP Signatures of Differentially Expressed Genes for Small Molecules
Set type: small molecule perturbation
Association: gene-small molecule associations by differential expression of gene following small molecule perturbation
Measurement: gene expression by L1000 assay

Increased expression (89):
KIF1B, CREG1, SERPINI1, DUSP10, MSRB2, MAP3K5, ANXA3, EIF2AK1, QDPR, VAMP7, ARL8B, TBC1D4, KIF20A, NNT, FOLR1, UBL3, RAD51C, ME1, TARP, TPD52, BAG3, MYO6, PDLIM5, BST2, GOLIM4,
CPS1, ANKRD28, DUSP1, CDA, COL3A1, GALNT10, ID2, DEPTOR, RARRES1, ARL6IP5, KDM5A, RGS2, LGR5, LGALS8, 1060P11.3, DUSP14, CA12, SLC39A8, PAICS, FUCA1, CCL18, PLOD2, RHOA, LRBA, IL32,
PLA2G2A, AGT, KIF5B, CCND2, HSPA4L, CD46, CD59, BBOX1, CHI3L1, COPA, CDH1, CTSB, TPD52L1, SLC27A2, TCIM, AUTS2, HP, HEG1, CD164, ALDH2, AMD1, YME1L1, UGT2B17, SEMA4D, COL1A1,
CLIC3, ACSL1, ATP6V1A, LTF, GLRX, PRC1, IMPA2, PIP4K2B, IL13RA1, MAP7, STAT1, NUPR1, NNMT, EMX2

Decreased expression (87):
- CYP4B1 (cytochrome P450 family 4 subfamily B member 1)
- PGF (placental growth factor)
- ISYNA1 (inositol-3-phosphate synthase 1)
- TPM2 (tropomyosin 2)
- FBXW12 (F-box and WD repeat domain containing 12)
- PDE4C (phosphodiesterase 4C)
- DBT (dihydrolipoamide branched chain transacylase E2)
- JCHAIN (joining chain of multimeric IgA and IgM)
- CHRDL1 (chordin like 1)
- JAG1 (jagged canonical Notch ligand 1)
- FABP4 (fatty acid binding protein 4)
- CHAC1 (ChaC glutathione specific gamma-glutamylcyclotransferase 1)
- DKK3 (dickkopf Wnt signaling pathway inhibitor 3)
- MT1E (metallothionein 1E)
- DENND1B (DENN domain containing 1B)
- OGN (osteoglycin)
- PLEKHO1 (pleckstrin homology domain containing O1)
- RGS5 (regulator of G protein signaling 5)
- ATP8B1 (ATPase phospholipid transporting 8B1)
- LDB2 (LIM domain binding 2)
- EPAS1 (endothelial PAS domain protein 1)
- ADIRF (adipogenesis regulatory factor)
- SERPINF1 (serpin family F member 1)
- SSPN (sarcospan)
- PTN (pleiotrophin)
- ANGPT2 (angiopoietin 2)
- ANXA1 (annexin A1)
- XPNPEP1 (X-prolyl aminopeptidase 1)
- CDH11 (cadherin 11)
- AKAP12 (A-kinase anchoring protein 12)
- COL21A1 (collagen type XXI alpha 1 chain)
- ZNF423 (zinc finger protein 423)
- CAV1 (caveolin 1)
- GRB7 (growth factor receptor bound protein 7)
- FRZB (frizzled related protein)
- CXCL12 (C-X-C motif chemokine ligand 12)
- IER5 (immediate early response 5)
- ACD (ACD shelterin complex subunit and telomerase recruitment factor)
- CXCL14 (C-X-C motif chemokine ligand 14)
- ZNF721 (zinc finger protein 721)
- FEZ1 (fasciculation and elongation protein zeta 1)
- ZNF160 (zinc finger protein 160)
- FASN (fatty acid synthase)
- POLG2 (DNA polymerase gamma 2, accessory subunit)
- CRABP1 (cellular retinoic acid binding protein 1)
- LHFPL6 (LHFPL tetraspan subfamily member 6)
- GPM6B (glycoprotein M6B)
- HAPLN1 (hyaluronan and proteoglycan link protein 1)
- ZNF611 (zinc finger protein 611)
- PAPSS2 (3'-phosphoadenosine 5'-phosphosulfate synthase 2)
- CD200 (CD200 molecule)
- CPE (carboxypeptidase E)
- SLC35E1 (solute carrier family 35 member E1)
- TFPI2 (tissue factor pathway inhibitor 2)
- USP34 (ubiquitin specific peptidase 34)
- TRIB2 (tribbles pseudokinase 2)
- GULP1 (GULP PTB domain containing engulfment adaptor 1)
- LGALS3BP (galectin 3 binding protein)
- NIBAN1 (niban apoptosis regulator 1)
- FHL1 (four and a half LIM domains 1)
- GUSBP3 (GUSB pseudogene 3)
- CD93 (CD93 molecule)
- ATP1A2 (ATPase Na+/K+ transporting subunit alpha 2)
- FUT1 (fucosyltransferase 1 (H blood group))
- IGF1 (insulin like growth factor 1)
- SCG3 (secretogranin III)
- CSNK1A1 (casein kinase 1 alpha 1)
- IGL (immunoglobulin lambda locus)
- NPIPB3 (nuclear pore complex interacting protein family member B3)
- EEF1A2 (eukaryotic translation elongation factor 1 alpha 2)
- MT1X (metallothionein 1X)
- FGFR1 (fibroblast growth factor receptor 1)
- TOB1 (transducer of ERBB2, 1)
- MT1F (metallothionein 1F)
- SELE (selectin E)
- PTHLH (parathyroid hormone like hormone)
- IGLL1 (immunoglobulin lambda like polypeptide 1)
- ATM (ATM serine/threonine kinase)
- ACAN (aggrecan)
- RPL37A (ribosomal protein L37a)
- APOD (apolipoprotein D)
- ADD3 (adducin 3)
- SRPX (sushi repeat containing protein X-linked)
- ACTG2 (actin gamma 2, smooth muscle)
- BCL6 (BCL6 transcription repressor)
- INAVA (innate immunity activator)
- FABP5 (fatty acid binding protein 5)
